Set: CRCGN014_HEPG2_3H:P19
Species: Homo sapiens
Database: Harmonizome dataset Carcinogenome Chemical Perturbation Carcinogenicity Signatures
Description: kepone 39.4 um perturbation at 3 h in HEPG2 (Carcinogenome)
Set type: small molecule perturbation
Association: gene-small molecule perturbation associations by differential expression of gene following small molecule perturbation
Measurement: gene expression by L1000 assay

Increased expression (821):
HSPA1A, NFKBIA, FOS, BAG3, SHB, EGR1, UBE2L6, H2BC21, CXCL2, H2BC12, JUN, HSPB1, NR1H2, DDIT4, ETS1, PMAIP1, HSPA1B, GADD45B, PLP2, RFNG, PPP1R13B, TIMM22, TERT, NFKBIE, SLC27A3,
GHR, PTK2, NOTCH1, FUT1, DNAJB1, ICAM5, SOX2, PIK3CA, TRAPPC6A, EDN1, MEST, CIAO3, CCNA1, TIMP2, PAF1, JADE2, RTN2, HSPA6, CHAC1, RTL8A, HEBP1, NIT1, IL1B, H2AC19, TEX10,
ATP11B, ZNF34, TRIB1, SNX13, HYOU1, IFNAR1, GPATCH8, CEBPD, STX4, ZFP36, RAC2, CPSF4, DNAJB5, PTK2B, PFKFB3, UBQLN2, NPDC1, TRIM13, PLA2G4A, IER5, TENT4A, KDR, FCHO1, EHD2, PPARG,
ATF3, PRSS16, JAG2, H2BC3, MMP2, SOCS2, GJD3, CFLAR, IER2, RRS1, ADIRF, MMRN2, FZD1, RUSC2, BARX1, HSF1, CXCR4, NOTCH4, SCN8A, CHN1, EML3, RIPK4, AXIN1, ALAS1, GABRA4,
RGCC, PARP6, HTRA1, FOSB, KIAA1614, CAPN1, CTRC, SMIM40, PRDM12, PFKFB1, SLC16A8, CSNK1E, PTMS, SFTPB, AJAP1, GPR50, TESK1, MAP1S, KIR3DL1, ZFR2, DAGLA, ELMO3, TAB1, GPRC5D, H1-2,
NRSN2, PPP1R15A, CCL2, SH3BP5, LOC102724023, MOCS1, H2BC9, PLVAP, FEZF2, DOC2A, MSRA, RGPD1, ISYNA1, RAB21, UCP1, NHERF2, CHST4, ARHGAP8, CAMK1D, BAMBI, WNT6, CACNA1F, ZNF250, LCN2, DLK2,
PRDM14, SLC1A7, EMC10, OPRD1, MOK, TNF, PPP1R2C, CEMP1, CRX, H1-5, FAM246A, OR2C1, ARMCX5-GPRASP2, CRIP2, MYBL1, C3AR1, NMBR, CETN1, ECHDC3, P2RY4, CRYBB1, TNFAIP8L2-SCNM1, NOL3, PRR14, TEX15,
GRB7, CAMKV, LOC128125814, LTBP4, ABCC5, TSPYL2, KCNIP2, CYSLTR1, VSX1, PAX9, PELI1, ACVR2B, DUSP6, DFFA, SUPV3L1, NAB2, TES, RTL8C, APOL5, SCRT1, BFSP1, FGFR2, OPLAH, CTSD, PDE9A,
VTCN1, CAMSAP2, TBXA2R, C5AR2, ARR3, ETV3, SLC6A3, TNFSF18, ACTL8, GPC1, SOX18, CYP26A1, H2BC14, ZBTB5, GPR173, MC3R, FLT1, TCEA2, ARL4C, IGFALS, ZKSCAN4, SPSB3, WRNIP1, MAGI2, PTP4A3,
ZBTB3, PRKX, E4F1, DNAAF8, SYN3, TCP11, MAGIX, SH2D3C, TP53I11, PTCD2, THSD4, TACR3, GNAT1, CLDN5, SIGLEC9, CTNND1, GPR176, LOC124900193, NTN1, KCNAB1, TRHR, KIRREL1, RPS6KA2, COL4A1, H2BC4,
ANGPT2, SCN4A, ESM1, GBX2, SLC19A3, BRINP1, KNTC1, TAS2R3, GFOD1, CLEC5A, CRABP2, ARC, GUCY2F, TACR2, BMP10, CIDEA, CHRM2, KLF7, ADAM11, SOX14, RAB11FIP2, BTG3, EXD3, H2AC4, THRB,
HTR1A, PCLO, GRIK4, AANAT, IPO13, NVL, HOXD1, HSPB6, TNNT1, H1-4, CELA3A, GRIN2A, LOC102724560, GADD45A, HSPG2, SSTR4, RAB13, VEGFB, AIFM2, DCAF4, PROP1, PRAMEF13, FRMPD4, CD9, SBNO2,
PTPRK, HIC1, FRMPD1, NCS1, EFNB3, TAGLN3, TLN1, CACNG3, CHRNE, RIPK1, DCUN1D4, LRIT1, GHRH, KCNA1, UNC5B, SBDS, LIN7B, MAPK7, SYT13, FANCG, TMEM204, TMEM143, PHKA1, ZBTB48, FOXH1,
POP7, CDKL3, POU4F3, SLC7A10, S100A5, RGS16, HTR6, LAP3, DUSP8, BZW2, C2CD2, CCKAR, B3GALT1, S1PR5, NEUROG3, HEY1, NPTX2, H2BC6, PI4K2A, SLC16A2, FFAR3, PER1, PLA2G2F, PRLH, USP29,
HSPA1L, NDST3, CALCRL, CAMTA2, G6PC2, KANK3, FABP6, RASA3, PTPN14, ADGRL4, ICAM1, HTR1E, ADGRL1, BUB1B, GNAT2, SLC25A14, LIPE, RXFP3, HPCAL1, TSC22D3, ZNF354A, ZC3H12A, NNAT, NR4A1, CNKSR2,
LTB, RHBDF1, GJA9, KIF20A, IFT27, SPON1, GNG11, GABRB2, ALDH7A1, OMP, RAI14, ZNF623, KIR3DL3, TEX13A, FGF5, PACSIN3, RAPGEF1, TPBG, MCHR1, LUZP4, HYI, PAX7, ASIC3, CACNA1C, LY6H,
IFNA7, SKIL, FETUB, LMAN1L, KRT37, NMRK1, CLPS, RB1, CDPF1, GPR6, RASA2, LPAR3, KHDRBS2, PRKCI, SERTAD3, RNF186, EPAS1, JRKL, SLC5A4, PLIN1, FOXJ2, CELA2B, IAPP, MOB3B, ABL2,
MYOF, DLX5, FRS3, PRR15L, KIR2DS2, CLDN14, OR1G1, IBSP, CRYGA, SMURF1, BAIAP2, JHY, SAA2, CDC42EP3, H3C7, GPR85, DYRK3, FAABTP, CORO1A, SNX7, NUP155, FOXO4, GDI1, PRAMEF10, GJB4,
UBQLN3, GRAPL, HHLA1, TRIM11, CABP2, CDC45, CACNA2D1, PCGF1, DNAJC28, CCDC9, LGALS12, SLC24A4, COLEC10, ATP6V1E1, H2BC5, LOC102725023, LOXL2, CNOT3, GPATCH2L, GJA5, FGF18, PRKAR2B, TULP2, LUC7L, CDH20,
LDOC1, TNS2, CSNK1G1, SAMD4B, PRRC2A, TGFBR2, IL11, ANXA1, INSIG1, ZBTB16, FKBP4, DMPK, VAV2, CDC42EP1, ATG5, FBXL12, ANGPTL4, IRGC, GAS6, CRMP1, RCVRN, MSLN, CTRB2, TMEM265, MAPK11,
RASAL1, CAV2, KIF26B, KCNJ5, ARHGEF15, GK2, EPX, KRTAP2-3, TGFB3, SRI, PDE1B, ADGRF5, LIN37, CASS4, CEP131, OR5I1, ZSCAN26, PMM2, SEMA7A, PTPRF, MECOM, ZNF467, NCR1, CERT1, DIPK2B,
FJX1, ADAP2, LYN, AMELY, EPHA3, RHEX, TMEM109, LOC122526780, CDH8, NHERF4, SGPP2, CAB39L, GBA3, AKT3, DNAJA4, DCAF13, FOXO3, FRMD4A, ZFP2, TBC1D17, TAS2R4, PCDH12, TRIM2, PRKD3, PSME3IP1,
TBX5, ZNF324B, KCNB1, BEST2, SALL2, FZD8, HCN4, OXCT1, P2RX6, MYBPH, POU5F1, AP3B2, FKBPL, PPP1R1A, PRR36, H1-3, CIDEC, AQP7, EIF3L, JPH3, CCL4, CRYBA4, ANKMY2, GRK5, GALR2,
SORCS3, CD40, NMUR1, YIPF3, SLC22A13, PDE6H, CDIP1, NUDT9, NALF1, GUCY2D, INS, CCRL2, DOCK9, TBX6, PCDHA2, MRTFA, RDH16, PPARD, DOT1L, MRLN, FOXF2, MYO19, PRRG3, NKRF, TGFB1,
CEBPE, GYS2, FANCC, PROZ, SST, CACNG2, CCDC85B, NR1I3, RGL2, VENTX, FSCN3, TRHDE, SEMA3A, RDH5, ENTPD2, GPLD1, CMC4, PHF1, DGKB, PPWD1, LBX1, RPUSD2, PCK1, CX3CL1, NXPH3,
TCEAL9, ADRA1B, ZNF362, GCNT4, SEMA3F, MMAB, LINC02854, NOVA2, ERC2, VAV3, TJAP1, SPSB1, IL3, DUSP21, TMEM8B, TFAP2A, SLC10A1, FSHR, SEC14L4, KREMEN2, MBOAT7, SPI1, CDH22, PCDHGA9, PPIL6,
HOXB8, ZNF507, GPR25, CAPN11, CD200R1, CRYZL1, PGGHG, GNRH1, CD44, MAP3K7CL, LMTK2, PIK3R5, ZNF322, RPS6KA6, INPP4B, ZBTB18, R3HCC1L, PAPOLB, DCHS1, CALY, TNFSF12, MEPE, PTPN6, NHLH1, NIPSNAP3B,
CCT8L2, KMT2D, CBX7, DIRAS2, TCF15, CPA2, RBPMS, ABCG4, SPATA7, ACE, ZNF74, IMPG1, RBFOX2, CBARP, RRAS, ADAMTS7, DNAJA3, MYCT1, ALX3, TFPI2, HSPH1, ADAMTSL2, GJB5, CCL3L3, NTN3,
H2AC7, PACSIN1, GPR153, ATP8B3, ENG, B3GALT5, KITLG, ST3GAL5, TMEM101, WASHC5, MYO16, EMCN, PRKAG2, DYNC1LI2, MAMLD1, ZNF532, TDRD12, HPCAL4, IL4, UNC13A, INSRR, HTR2C, OSER1, GPD1, MRAS,
FAM90A1, LOC124906280, ALOX15B, NRL, MAFF, ARL2, NFATC4, RND3, ZNF165, RPS6KA5, TP73, STK10, RAPGEF4, ANO2, NPAP1, ADORA3, TNFRSF6B, PTPRN, NFKBIL1, ID1, TUT1, ST8SIA3, CYP2A7, PRDM1, KRT12,
HIPK2, EIF3G, ACO1, SLC26A1, YPEL5, H2BC17, NCR2, AP4E1, PRKN, ASMT, MTMR12, HPSE, KDM6B, PPDPF, POLR3C, STRN, KANSL1L, IL22, ZIC3, STC1, PACC1, DRD5, AMOTL2, ZSCAN9, TCFL5,
CACNA1H, SOX17, LMX1B, RPGRIP1, TRPC3, JPT2, SHC1, FAAP20, FBXO24, ENPEP, SIRT1, TICAM1, PCYT1A, KLHDC3, ZNF778, MASP1, HOXA3, RAB43, PLA2G2E, SNCG, GP9, B3GALT4, ANKS1B, PRKCD, CCDC25,
ADCY2, TAF1C, GRM5, P4HTM, ARSA, CNPY3-GNMT, GALR3, RCBTB2, ADGRB2, CLEC1A, ZNF500, POM121, RSPH14, SHBG, POU3F4, PCDHB1, PDE7B, SLC15A3, H2AC11, LMO3, ZNF589

Decreased expression (330):
UBE3C, ETFB, HSD17B11, CD58, COG7, TARBP1, IDH1, WDR7, CASP7, SLC25A13, G3BP1, HACD3, ZNF586, DHRS7, CDC20, PCCB, MLEC, CASP3, ZDHHC6, TXNRD1, MACF1, PPP2R3C, C2CD5, TLCD3A, ARFIP2,
PGM1, CLTC, STAT1, TRAPPC3, LBR, ADI1, GTPBP8, IARS2, STMN1, EAPP, SLC5A6, P4HA2, CRYZ, DSG2, STAMBP, BLCAP, MRPS16, CASC3, CDK1, CDK4, PCNA, PRCP, SLC35B1, TSPAN6, GLOD4,
ACOT9, ABCB6, SLC35F2, LGMN, TATDN2, YTHDF1, SPAG4, CDKN1B, ANXA7, PGAM4, MALT1, DCK, NNT, SCCPDH, PSMD10, TIMM9, CHPT1, LSM6, UGDH, TMX1, DAG1, PROS1, NIPSNAP1, TRPC4AP, TMED10,
GOLGA3, GET1, ALG6, PLIN3, CDK6, ATP6V0B, CCNA2, ST6GALNAC2, C5, HDAC1, UBE2A, IDE, MEMO1, PIK3R4, KLHL21, CDC25B, FBXO7, XPO1, LYPLA1, GALNT1, GTF2A2, CNDP2, FASTKD5, IQGAP2, HDAC2,
EED, CNIH1, BDH1, PPP1CA, INTS13, PLEKHJ1, OXA1L, USP6NL, SELENOF, SKIC8, TXLNA, DCTD, KDELR2, LASP1, CAPN7, ACTA2, PIP4K2B, SNX17, SYNRG, TMEM50A, DENR, ITGAE, MYO5C, AFG3L2, AGMAT,
TOMM70, MELK, BLMH, GLB1, ADO, TRAP1, RBBP4, SRPRB, CCP110, MAGED1, SDHB, B4GAT1, LOC124907782, GOLT1B, XPNPEP1, RPIA, DOLK, SLC38A6, SEC61A1, SNX6, ACAA1, LPGAT1, CASK, VAT1, FKBP3,
ALDH18A1, RHOT1, DMXL1, CIRBP, UROS, SRSF9, TOP2B, PCMT1, TAGLN, TM2D3, GNPDA1, ASCC3, TWF2, MGST2, ANO10, CGRRF1, CYFIP2, TSLIG3A, HEATR3, LAMP2, MPZL1, RPS26, PEBP1, NIT2, ADAM10,
TCTN1, RFK, CPOX, CTR9, ZBTB35, SLC7A5, DNAJC10, SEC23IP, VAPA, GMFB, RPAP3, INTS3, NUP43, TMEM135, MBNL3, ETNK1, GDE1, PRPF39, UBE2E1, RAB5IF, WASHC4, IGLL1, GRWD1, PYROXD1, ANKRD10,
LDHD, ZMPSTE24, PXMP2, HLA-DMA, PSMA4, VAPB, RPS6KC1, POP5, TMEM33, VPS4B, TSNAX, PFAS, VMP1, SELL, PSME1, GALE, RXYLT1, NT5C2, CCNB1, ARL6IP4, SMAD2, ZNF185, CCT4, TRAK2, AHCYL1,
PIGH, RAP1GAP, YTHDF3, PSMD2, MARCKSL1, EIF3I, HS2ST1, TDG, ZNF106, TXNDC5, TOP2A, PGRMC1, GMPPA, MYLK, NARS1, ATP5MC1, SOCS6, SEMA4D, PHKB, HNRNPH2, NRDC, ANAPC5, MAD2L1, WDR1, USP14,
AKR7A2, ZNF518A, TXNDC9, JPT1, SSR1, SNRPG, AKAP11, ATP5IF1, CDC123, CLNS1A, GCH1, TMEM9B, TXNL1, NGLY1, NAP1L4, CRLF3, TRAPPC8, LONP2, LRP10, IFRD2, IBTK, CHPF2, CMPK1, MKRN2, BCL7B,
CCT7, M6PR, SLC39A6, SUMF2, ATP6V1B2, PIP4K2A, TMEM165, SPOP, RBM14-RBM4, R3HDM2, CMTR1, C1S, PEPD, KIF4A, IGF2R, ICMT, TIA1, WDR43, NEK4, STK26, TRIM6-TRIM34, ABCE1, YTHDF2, CCT3, BECN1,
SMARCD2, COPB1, ABHD4, ERBB3, PPIP5K2, CSE1L, RNMT, ELAVL1, SCGB1D1, FECH, NISCH, CAPN3, CHI3L2, TCEAL4, SACS, MAPK1IP1L, SMC4, UFM1, ODAM, ASF1B, TMEM38B, PSME2, SBNO1, GFUS, DHX29,
ELAC2, APOA2, ADGRE1, PUM2, PRDX1
